# CRCGN011_HEPG2_24H:C22

Organism: Homo sapiens
Source: Harmonizome dataset Carcinogenome Chemical Perturbation Carcinogenicity Signatures
Set type: small molecule perturbation
Association: gene-small molecule perturbation associations by differential expression of gene following small molecule perturbation
Measurement: gene expression by L1000 assay

mitoxantrone 2.5 um perturbation at 24 h in HEPG2 (Carcinogenome)

Increased expression (1000):
INPP1, HSPA1A, ABHD4, GNAI1, CCDC92, MCOLN1, NUDT9, ZW10, BLCAP, DDB2, UBQLN2, RRS1, P4HA2, H2BC21, POLD4, CPSF4, NOTCH1, GADD45A, GPC1, LRP10, P4HTM, ST3GAL5, FOSL1, TERF2IP, TIMP2,
PIH1D1, MOK, EGR1, IGFBP3, TERT, PMAIP1, MAMLD1, DFFA, LSR, SLC27A3, TCFL5, C2CD2L, PPP1R13B, JCAD, NMU, PLP2, SOX2, PARP6, SOCS2, H2BC12, KHDC4, TENT4A, PAF1, ADGRG1, EML3,
SMAD3, STK10, EDN1, CSK, PIK3CA, HPSE, GADD45B, FUT1, ROBO3, SLCO3A1, CXCR4, CD9, CCNA1, DYRK3, THBS3, IFNAR1, SYNE2, CIAO3, THSD1, EED, TIMM22, EPHB2, TRAPPC6A, TBPL1, ALOX15B,
BZW2, CLK3, PRKCQ, ZNF79, TIAM1, LPAR3, PIGT, DAPP1, BEST2, RNF25, ICAM5, PRKCH, ASIC3, ITFG1, HSPA1B, PTGS2, NVL, PLK3, STX4, LIN37, HSPB1, IL18, RAI14, CAMK1D, PRR15L,
GPR87, UBE2L6, RALGDS, WNT6, CSRNP2, CHAC1, WLS, PPM1D, HAUS2, MLLT11, MMP2, CSNK1E, AURKB, EPN2, ZNF557, SKIL, SGCB, TESK1, MAFF, MAD2L1BP, TEX14, H2AC25, PTK2B, ZNF362, CYCS,
RASAL2, OSER1, UBE2Q1, CARMIL1, CTSD, TRIM36, NGRN, MAN2C1, ZFP36, CRMP1, IL1B, TUBB6, NHLH2, TNIP1, HSD3B2, ADAMTSL2, ZNF235, SARM1, ZKSCAN4, ZNF202, GPRC5D, MVP, MAFG, TACR2, ZSCAN9,
RFNG, OPRD1, ADRB2, SNIP1, MAP7D1, H1-2, CDKL3, TSPYL2, STYK1, FASTKD5, CADM1, CRYBB1, PPP1R2C, SPATA7, PLA2G15, GAS6, CXXC4, TMSB15B, VEZT, TNFAIP8L2-SCNM1, CYP17A1, DUSP14, WNT11, KCTD5, SCPEP1,
NKAIN1, ETS1, SH3BP5, H2BC3, GDI1, ROM1, TIGAR, ULBP2, PLA2G4A, AIRIM, RIPK1, DENND2A, MOCS1, CCL2, GFOD1, ZNF394, SPSB1, TLK2, AP3B2, ZBTB43, PHLDA3, CAMTA2, PTPRE, TULP2, MED9,
GPNMB, TGFB1I1, CALHM2, XRCC2, MICALL1, ANXA8L1, SLC10A3, MBD1, DGKA, KIR3DL2, GHR, TRIM8, CSDC2, STON1, CNPY3, VPS28, SLC4A3, CKB, HINFP, KIF21B, FAM90A1, DNAJB5, MTMR10, SMIM40, GNL2,
BACE2, MEST, CD101, ZKSCAN3, ZSCAN16, ITGAV, FABP2, PID1, NR5A1, TNFSF9, MAPK7, VPS16, SNX13, PI4K2A, E4F1, RGL2, PARP11, IFT70A, RGCC, PELI1, ZNF34, SART1, DUSP6, SLC6A3, PLXNB3,
TP53I3, TRIM21, OLFML2A, KIR3DL3, PLA2G2F, TMEM87A, STX3, EDC3, NXF3, NXPH3, TAF1C, TOR1A, BDKRB1, TMEM212, H2BC9, PRSS50, PODNL1, ELF4, HSD17B14, DGKB, VPS11, MAST2, PGM5, H2BC17, UBFD1,
MBTD1, CYP11A1, POU4F3, RTF2, ARID5B, TRAPPC14, NOPCHAP1, ARPIN-AP3S2, RNF170, GCNT4, FABP6, RNF122, S1PR5, BACE1, GDAP1L1, ARPC2, H2AC7, RHBDF1, TRPM4, KIR2DS2, KCNS3, TMEM59, HECA, BICD1, DNAH2,
GPR161, RPF1, TES, HSD17B1, DKK3, ULK1, DNALI1, ACTR8, KIAA0408, CAB39L, TEAD3, PCDHA9, GJB5, TAF7L, NRDE2, DCX, H2BC11, IGFBP2, FBXL6, ARAP3, MSRA, ALAS1, KLHL20, DEFA5, DIP2A,
WDR73, ZNF440, CRK, MACO1, MMRN2, BCAS2, NACAD, H2BC5, THSD4, BUB1B, NFKBIL1, REC8, ARHGEF4, LY6G5C, GCC1, CCNJL, EXOC6B, GRN, CYSLTR1, MAGI2, H2BC14, ESR2, CACNG2, CSNK1G1, ST7L,
MUC2, EDEM1, TCP11, NPRL2, BMP7, KLHL4, GRIK4, SPAG9, RAB38, PRRG4, HCK, MYO5A, ZBTB3, INHA, H2AC19, SNX7, IRF9, CDK3, PRKX, TRIM39-RPP21, C2CD3, PSG6, LHX3, LRPAP1, HSF1,
PPP1R14D, NTRK1, MID2, ADAM2, CALCOCO1, BAMBI, DUSP11, EPN3, JUN, MMP10, ARHGAP32, TRIB1, NOTCH4, ZBTB7C, CAMSAP2, CCSER2, HDGFL3, RNF186, FAM32A, ICAM4, ZNF334, CTNND1, PPP2R2D, SURF1, FAABTP,
RPGRIP1, UNC45A, SYNPO, VAV1, ETV3, MINDY1, KHDRBS2, CLDND1, KLHDC8A, ZNF222, NFE2L1, PTK2, CRYGB, ANO2, FBXL18, SH3TC2, AMOTL2, ZPR1, JHY, HRK, GPER1, SST, ZNF335, TEX10, MTCH1,
AOC2, ACKR3, FAM246A, IQSEC3, TPBG, NME8, GNAT2, CACNA1F, CYB561, MMP9, YPEL5, ADAM30, CACNB3, ADORA2B, CPM, PSG5, EHD2, PTHLH, YIPF3, FEZF2, ASB7, ACYP2, SNX19, KIR3DL1, EXO5,
GJA5, PDE9A, H2BC4, NPFFR1, RPS6KA1, ARL4C, ST8SIA2, HEATR6, CAMSAP1, ATP6V1B1, LOC124906280, SMG8, UST, SRP14, DRD1, EID1, OTUB1, IL1RAPL2, CCDC87, IL23A, EMSY, CDIP1, MCHR1, TRIM11, HTR3B,
EFNB3, CYP11B1, ZNF611, COQ8B, MICAL3, FGFR2, RABEP2, SLFN12, IRX4, WBP4, EIF2B4, ADRA1B, ST14, NAB2, PAFAH2, CHRM2, MAP2K5, CEP164, ELMO2, FZD1, GJA9, ZBTB44, GPATCH2L, RNFT1, SLC30A1,
SLC8B1, CCDC90B, GALR1, OSBPL2, PRAMEF13, IER5, RBM7, RNF125, POU6F1, MMP24OS, CORO1A, GOLT1B, ZBTB48, S100A13, MYO16, TEP1, SLC27A6, PIK3R3, SRC, CFLAR, ZNF669, GABARAPL1, DENND5B, NXPE4, PSG7,
GSDME, BTN2A1, CRX, SLC19A3, MOCS3, PLAAT2, RGS2, GPR153, LRRN2, JAM2, BAHD1, ELL3, IRF7, ELMO3, PUS3, PIK3R2, CCDC144A, AICDA, SMURF1, TMC7, SERINC1, BMP8B, INPPL1, GEMIN8, VSX1,
IER3, TUFT1, SUPT5H, RBM15B, BTG3, ERVMER34-1, APOBR, OR7C1, GATA6, ZNF821, DDX25, FAM13B, PDE6A, TRIM2, BARX1, ZNF180, DNAI4, AMH, PRR11, GP6, HIKESHI, CERS4, SLC39A2, LMO3, WHR1,
GHRH, ARMCX4, GALNS, COL4A6, TENM4, OLIG2, PTPN9, CCDC181, KLHL24, FOXD2, TREM2, OXCT2, WHRN, ZNF195, CCDC57, NPTX2, ZNF804A, C5AR2, INA, ZNG1A, TCP11L1, SPMAP2, ARC, MSANTD2, RPRM,
CILK1, DDX47, TCF15, LOC102725023, TUT7, S100A10, ABCC1, SIX3, RSL1D1, TSPAN12, AP5Z1, KCNJ5, EDN2, LAMP3, MCC, GTF2H3, NDRG1, CPLANE1, NIT1, MECOM, CHST5, PSMC5, ATP1B1, DOHH, TAF2,
BECN1, SIGLEC6, PSG2, ZNF682, IPO13, ABHD6, PHF1, TIMM50, GALNT8, DMPK, USP3, OR10H3, NOP2, HAND2, ZBTB40, SLC2A4, CNIH4, INPP5K, WDR91, SMPD3, PTPN21, SCN4A, FGF18, MAPKBP1, ZNF629,
TEF, SORCS3, CCRL2, ENTPD2, KDM6B, MOGAT3, RND3, BPY2B, CARD10, ERCC3, SLC17A4, FRMPD1, PDZD7, SRP19, SCD5, ZNF592, GADD45G, SPRYD7, DBNDD2, FOS, RALA, MMP24, KHDC1L, RAD52, KDR,
H3C7, RTL8A, COPS5, CSNK1G3, QPCTL, TRIM62, DAGLA, OR1G1, NEO1, ITPKC, GPR162, ACR, FGFBP1, SUGP1, IMPG1, GNAT1, HSF4, DENND3, CRB1, PTPRK, CEBPD, BMP10, SUPT7L, PIGG, WNT7A,
GPR3, RAB33A, BMP3, RNF13, HDAC9, BPNT2, SPARCL1, ATG13, TTLL7, EML1, HIGD1B, CAVIN3, CHP2, GDAP2, TDP2, HOXA1, TEX13A, AGPAT4, CCNL1, CA4, ZDHHC13, KLHL21, TRNAU1AP, MICAL1, ADAP2,
CYP11B2, MSLN, LAMA5, CYRIB, PPIL6, FOXD1, YPEL1, UPK2, TBXA2R, FSTL3, DOK7, KCNB1, SYT12, RUSC2, NUP58, RPS6KA6, NEUROG1, MAF, ZNF224, MATN2, XPNPEP3, LHB, TRPC6, ZNF232, CEL,
CCKAR, HOXD3, ZNF14, TNFRSF6B, KIAA1614, SLC35F5, BIK, DPYSL3, GTF2B, HTR2C, TYROBP, PHF8, CCL3L3, CD37, ZNF500, BNC1, DEFA6, USP6, SUPV3L1, GSTA3, KIF13A, SCHIP1, ATG12, OPN1MW3, KIR2DS4,
NXPH4, EMP1, SOX14, TRPM2, OVOL1, ARAP1, ATPAF2, GPR75, KIAA0040, MXI1, ARID3B, PRMT8, SCGB1A1, BRSK2, RAPGEF4, FDXR, NOL3, EFR3B, ZNF219, DDR1, ADAM17, FKBP4, LRRTM2, SLC7A10, DMTF1,
PLEKHA2, FRYL, AIPL1, PTPRF, IL37, TSPOAP1, IQGAP1, SRY, PHEX, TM7SF2, RBBP6, DUSP21, ZFHX3, BRME1, CIRSR, PPWD1, TMEM143, LRRC49, PDE8A, MEIS2, DOK2, LAMC2, SPSB3, GSTZ1, DLX5,
CHRM5, THAP10, SYT13, FAU, NPVF, MUC1, KDM5C, EDA, TSHZ2, PXDN, B4GALT5, WNT4, CDX2, EMC7, NTN3, CLIC5, DRD5, EFNA2, NPHP1, SHROOM2, SLC43A3, CALM3, ZNF384, APOL5, MX1,
YEATS2, THSD7A, CBL, PHTF1, SIGLEC15, SMIM29, HPS6, KCNA2, PPM1E, SLC6A9, RAB11FIP2, DIS3, NT5DC3, PINLYP, RGS17, DSTYK, PSG4, UPK3B, RABIF, TSC22D3, ZNHIT2, ZNF257, PRRC2C, DCAF6, ARHGAP25,
RASSF2, ELMO1, HTR1E, HHLA2, SLC13A4, BACH2, HAPLN2, OR2B6, IL6R, ZNF337, MAGEF1, EFL1, TFAP2A, ATF3, SCN3B, MRPS11, NRXN3, CCDC71, SYNPO2, TTC22, GRIN2A, MAGIX, DST, RLF, DVL3,
SOX11, IL4R, HSD11B2, SEZ6L, H1-4, UBXN1, NPIPB4, CALCR, TDRD7, SLC2A11, TIPARP, PPP2R5B, PLA2G7, MYLIP, GPR18, ST8SIA3, EGFL8, CRYGA, NFRKB, CACNA1C, GPR50, GUCY2C, LUZP4, KCTD13, CYFIP1,
CYP26A1, PIK3IP1, OCM2, SLC28A3, FAT1, ZNF141, ZFTA, PLEKHO1, PDE4C, KCNMA1, SPRING1, LGALS12, ZNF343, MAPK8, PLEKHO2, RIC3, SLC9A2, CPLX3, EFCC1, RUBCNL, FAAP20, ARHGEF7, ADIRF, ZNF223, MARK1,
GPR137B, CSPP1, IL11, HSPB3, ATXN3, NTF3, FLT1, ADAM23, SHC1, STARD5, ELL, CYP4F11, ANKRD11, RUBCN, CASP10, OR1A2, WDR47, RSF1, KRT32, FDX1, H2AC11, FAIM, ARNT2, ZNF250, CERT1,
SOWAHC, RIPPLY2-CYB5R4, SH2D3A, SRRM2, EPHB3, PRKCI, HSPBAP1, LRRC41, TEK, HTRA1, CD200R1, ALX3, SGK1, GNGT1, SIN3B, KCNQ2, BAIAP2, JAG1, RRH, TMSB15C, CPA2, WDR44, PPIE, HOXB8, HMGXB3

Decreased expression (787):
LBR, PSMG1, CEBPA, PCCB, PLK1, ETFB, MRPL12, PGM1, PYCR1, CDC20, PARP1, PCBD1, AARS1, CDK4, POLE2, MYC, DHRS7, EIF4EBP1, TIMM9, ITGAE, B4GAT1, CCNA2, STUB1, TCTN1, DCTD,
BLMH, ENOPH1, LYPLA1, RPIA, MELK, HMGA2, ANXA7, PECR, G3BP1, TOP2A, LDHD, IARS2, CHMP6, TM9SF3, GLOD4, LOC124907782, TRAPPC3, SLC25A13, MRPS2, CHEK2, GCSH, NIPSNAP1, TRAK2, NT5DC2, BCL7B,
NCK2, NUP43, SOAT2, STMN1, MCM3, TSPAN4, COPZ1, PSME1, C5, USP6NL, POLR2I, ECHS1, UGDH, SUV39H1, GET1, DCK, HMGCS1, ACAA1, DNAJC15, FABP5, RPS4Y1, MYBL2, NUP85, LPGAT1, ABCE1,
AKR7A2, PEBP1, CASP7, ERBB2, HAT1, FDFT1, NNT, AMDHD2, MRPS16, ELAVL1, CDC25B, PAICS, SACM1L, KIF14, KIF2C, PAFAH1B3, SLC27A5, UROS, STOML2, CNDP2, SRMS, TFDP1, HACD3, APOH, TLCD3A,
MCM5, GMPPA, POLR1A, IFRD2, EPB41L2, STAMBP, SEH1L, POP5, AGMAT, TACC3, PLS1, AMBP, PCYT2, IDE, PCK2, APOA2, PTGES3, PXMP2, PHGDH, GAMT, MPHOSPH9, HEATR3, SERPINC1, TATDN2, FKBP3,
ITIH2, ELOVL6, DHX29, CHAF1B, PRUNE1, PLEKHJ1, HDAC2, PYGL, U2SURP, ISOC1, MRPL3, IMPA2, NUDCD3, CHPT1, AFG3L2, MRPL19, VAPA, SRSF9, ALG6, SAA4, RBM14-RBM4, CNOT7, DTYMK, NFIL3, SERPINE1,
RUVBL1, APOC3, NIT2, TESC, USP1, SLC5A6, BIRC5, XPO1, RHOT1, MRPL23, VDAC1, UBE2C, PCNA, FGA, MIS18A, PUF60, SLC25A10, AHSG, BAHCC1, CLTA, PROS1, IQGAP2, POLD1, DAG1, DCXR,
PMPCA, MRPS27, ANGPTL8, GPN3, SEPHS1, CTSL, KIF4A, HEATR1, PEPD, TIA1, RUVBL2, SPAG5, KDELR2, ASGR1, CHI3L2, PPP1CA, GMDS, NME4, VRK1, NCAPH, VGLL4, ACO1, LRBA, NUP133, CADPS2,
TRMT5, TGFBR2, HS2ST1, FGB, SERPINA7, CDC6, DLGAP5, EML4, GRWD1, LSM6, UBE3C, ITGB3BP, MKRN2, ERBB3, TFB1M, CDKN3, ALDOC, PCM1, EPRS1, PTER, DHRS11, KIF20B, DEPDC1, YTHDF1, CRYL1,
MSH2, PRH1, LMNB1, XPOT, AURKA, WDR18, KIF15, GFUS, LTF, PGAM4, SMYD5, NUP37, HSD17B11, PPA2, CDCA3, ANXA6, POLE, ZNF83, SNRNP25, MNAT1, CAPN7, ANKRD17, DNMT3B, GTPBP6, UTP20,
AIMP1, TBC1D10C, METTL4, NECTIN4, CDK6, FBF1, TOP2B, POLA1, IPO7, F7, TXNDC5, WASF3, SLC17A9, TRIM28, P2RX5, TRIP13, AK4, DAZAP1, CLTC, SUZ12, MAD2L1, ASPSCR1, IARS1, ANAPC1, TUBG1,
C1GALT1, SCCPDH, USP22, TYRP1, GLDC, TCERG1, ASF1B, FRAT2, CCT7, POLR3K, ARL6IP4, OXSM, SRSF3, PHKB, SLC39A4, LAGE3, APPL1, UCHL5, GOLGA3, CSE1L, HADH, PHYH, ITIH3, XPNPEP1, ORM2,
CDK1, LYZ, MUC7, SF3B3, TMED10, NOC2L, MTA1, PSRC1, GTF2H5, GALK1, AZGP1, ADISSP, MAP3K4, RIOX2, RSU1, RRM1, ERAL1, BCLAF1, EMID1, MLLT10, ABCD3, COQ3, NSF, CENPU, APOO,
MTHFD1, RFC3, GLRX5, ENTR1, ETV4, SERPINA3, LANCL1, SERPIND1, CXCL6, LMAN1, PUS1, ALDH18A1, ABHD10, CAMKK2, UNG, PRPSAP1, FECH, LYPLA1-TCEA1, GCFC2, STEAP1, ASGR2, SACS, LARS2, SIPA1L1, IPO5,
COLGALT1, CAMKMT, GTF2E2, USP14, ALDH9A1, ZMYM4, GNPDA1, MTHFD2, NMI, SRP72, RFC2, FXN, TIMM17B, ICMT, TPM1, MRPL42, IBTK, PKIG, ANKRD28, ABL1, COASY, C2CD5, RAI1, LRRC59, FHL2,
NUP93, HMMR, APOM, HLA-DRB4, SNRPA, TMEM147, TMED2, SLC66A2, SELE, ARHGAP5, CRTAP, SLC2A4RG, CLIC4, FAHD2A, ATP5MC1, RAB20, YARS1, NCK1, WTAP, AGXT, RFWD3, UQCRC1, AQP5, GPC3, WDR82,
ALDH1A1, RPRD1A, VASH2, SEC23A, SMCHD1, SMARCD2, CCDC86, PRKDC, CCNF, HMGN1, PARPBP, GGT5, PFAS, PEF1, SNX5, MCM10, S100A1, PIP4K2B, HOXC10, ANP32E, LARP1, PIGN, GUF1, TMEM109, TMEM267,
NUDT3, BDH1, CASP3, PTPN11, COL3A1, TMX1, TTF2, RPS26, APOB, TPX2, METTL9, EXO1, CENPA, TEDC2, HPD, MRPS30, LSM2, UBE3B, RTRAF, PDIA5, GLB1, AP1AR, MSMO1, ATOX1, DEK,
IGLL1, TIMM13, MRS2, MPC1, ADSL, ICAM2, BLTP2, NEDD8, TBC1D5, LSM7, PPM1H, FGFR4, PPP2R3C, GNA11, BRCA1, MIS18BP1, HSPD1, SKA1, FAM216A, TBC1D31, VCAN, SLC43A1, CDPF1, AKR1B10, ATP6V0E2,
CFHR2, PIP4K2A, IFT81, PAXIP1, RBBP4, CCNB2, MCRS1, NELFB, UBP1, PHC2, CLDN10, SRBD1, PDF, LASP1, PLCXD1, TMEM38B, CCT4, CPB2, XPO7, SMARCC1, SERPINA10, EIF4E, CXCL5, ERH, CMTM6,
DDX10, NPLOC4, ADD3, GMFB, WAPL, TICAM1, HNRNPA3, MRPS7, ERLIN1, NUP210, WASHC4, CMPK1, SERBP1, SNRPD2, ARL6IP1, CDC45, MAP3K1, NPM3, HHEX, AZIN2, SLC22A7, WDR12, TTC27, VPS45, UBE2S,
FGG, RCC1L, FGL1, ERCC6L, USO1, KANSL1, PTBP1, PCMT1, ELF2, SHCBP1, CKS1B, OLA1, SOBP, SNX17, HAS2, WDR7, NFE2, STX10, TMA16, ENOSF1, POLA2, SEC61A1, DMAC2L, TSFM, SDHB,
NAE1, FN3KRP, PHB1, PRPF4, PTP4A2, FKBP11, RAN, PTGER2, MARCHF7, ASL, SATB1, PPIP5K2, PARP2, S100A12, SMCO4, COQ2, RRP1B, HPRT1, SLC4A1, WDR43, TTC28, APTX, MFHAS1, KIF18B, ECD,
IFITM2, GPS1, ASNS, TBC1D16, NBAS, DNA2, STAM, HMGN2, CEP43, PRMT3, TIMELESS, IDH1, RBL1, ATIC, CSTF3, SRPRB, IQSEC1, BTN3A2, GFPT1, PLAAT4, LIPC, DENR, HBQ1, PRMT1, SLC2A2,
RACGAP1, PSIP1, TIMCC, ARPC1A, ANAPC10, IMMT, ICAM3, NANOS3, S100P, ARF6, PSME3, NUS1, SERPINA6, DENND10, DHCR7, TF, MGST2, POLDIP2, NARS1, HLTF, FBXO5, RBM47, SIGMAR1, ACSL1, TM4SF5,
SRSF2, PRSS2, ASMTL, CD151, PDE4B, TOMM70, PDCD2, ADNP2, CD7, PAH, MGA, ZWINT, CTBP1, SLC25A1, COL6A3, MOCS2, ACY1, HAUS6, HMGB2, ARHGEF10L, TMPO, RSAD1, HSPA14, RBM12, SEPTIN9,
YKT6, ERO1A, RGN, NQO2, SUB1, NMD3, PIPOX, PPARGC1A, EIF3B, SDHC, HNRNPM, BTBD2, CENPX, EXOSC8, CASC3, COMMD10, UXT, ANAPC5, ORM1, YWHAH, R3HDM2, CYBA, FBXO7, CARM1, STX1A,
IDI1, NASP, TMEM50A, POT1, MAP4K4, ETNPPL, CDCA4, DHFR, PRB3, DUSP9, FBXL4, SPC25, DTL, SLC38A6, NR0B2, BLM, PBK, NHP2, CXCL12, NSMCE4A, TNFAIP6, GPT, YTHDF2, PCDHB11, CPED1,
ALAD, DSCC1, MBL2, ARFIP2, INHBE, SIAH2, MCM7, CENPS-CORT, SHMT2, HBZ, NSMF, PGAP2, BNIP3, TALDO1, HOMER1, ZMYM1, DIMT1, PPM1F, CHL1, AIFM1, LSM3, FLOT2, ISOC2, RGS7, SEC23IP,
MTREX, NOC3L, HDAC3, ANP32B, HGD, TIMM23, IGFBP1, OGFRL1, AXIN1, NDUFA10, SNRPF, HBG1, SPCS3, SLC37A4, SELL, TPK1, CDC27, VCAM1, STX17, GCH1, UBE2M, PAPOLA, SERP1, LOC102724652, HSD17B8,
SLIRP, ARF5, ANAPC15, SLK, ZBTB35, GEMIN2, RABAC1, IMPDH1, GIN1, LTN1, MDN1, QDPR, VCP, CPNE1, SET, MSH6, GPM6B, TMEM123, PMS1, C1S, RBP4, TFPI, SDF2L1, SEC13, KIAA0586,
GK, ZNF443, CENPE, STAT5B, METTL1, AKAP11, DDAH1, TYR, MAGT1, EHBP1, CXCL8, GINS2
